Set: CLCNKA
Species: Homo sapiens
Database: Harmonizome dataset LINCS L1000 CMAP CRISPR Knockout Consensus Signatures
Description: chloride channel, voltage-sensitive Ka. This gene is a member of the CLC family of voltage-gated chloride channels. The encoded protein is predicted to have 12 transmembrane domains, and requires a beta subunit called barttin to form a functional channel. It is thought to function in salt reabsorption in the kidney and potassium recycling in the inner ear. The gene is highly similar to CLCNKB, which is located 10 kb downstream from this gene. Multiple transcript variants encoding different isoforms have been found for this gene. [provided by RefSeq, Jul 2008] (NCBI Entrez Gene Database, 1187)
Link: https://ncbi.nlm.nih.gov/gene/1187
Set type: gene perturbation
Association: gene-gene associations by differential expression of gene A following perturbation of gene B
Measurement: gene expression by L1000 assay

Increased expression (249):
LTF, TPSAB1, CXCL1, WDR7, ENO2, OLFM4, POU2AF1, MAZ, HMGB1, TARP, FASN, CD320, MAP7, CHKB, IPO13, METRN, NME4, SLC6A8, GNA11, GRIA2, COCH, MMP12, S100A8, RAPSN, TRIM28,
ARID1A, SPEN, CST7, EFNB2, SLC37A4, MYB, DGKZ, HMG20B, TARBP1, YME1L1, RNF43, BASP1, CD81, KHSRP, PRRC2A, LMNB2, PIN1, TMEM158, SNRNP70, RXRA, SNRNP200, MZB1, POLE, NUMA1, RAB13,
BSCL2, EHMT2, AKT1, CD9, TECR, TIMELESS, UPF3A, TGM2, GPC4, LRP4, PYGB, CD177, PRPF19, AARS1, PRTN3, TBCD, SMARCA4, TBC1D16, BAZ1B, CD79A, PRG2, MLEC, CEACAM8, LIG1, LRBA,
ACP3, CXCL9, RPS4Y1, FLOT2, PRUNE2, APMAP, CPSF1, HGS, LEF1, RALGDS, H2AX, SRRM1, MRTFB, RNASE2, PILRB, PAN2, SPINT2, CLSTN1, CNPY3, NUCB1, PRPF8, NRN1, CLASRP, NDRG3, RERE,
HDAC6, GTF3C1, OS9, NAPA, NKX3-1, DACH1, DVL1, TLN1, PLPP3, POMZP3, PXN, MARS1, ACTN1, EIF4H, YKT6, NPY, RTN3, ERBB2, LTBP2, MNDA, BPI, BGN, PYCR1, PTBP1, ZSWIM8,
DEFA4, ELANE, MAP2K2, ACACA, KLK3, RFNG, DEAF1, KLK2, SRRT, ANKRD10, FUS, AUTS2, ZNF574, SREBF2, CDK5RAP3, KIF5B, QDPR, FUCA1, IFT122, GTF2IRD1, CS, DNM1, ILF3, HDAC4, NCAPG2,
G6PD, TUBB4B, TLE5, PTK2B, LSS, ZMIZ2, INTS1, SRRM2, EFHD2, ALDH3A1, ATP6V0E2, EXOC7, R3HDM1, MCM7, WWOX, CUX2, PLBD1, SERPINI1, SMG7, CCDC86, RAB27A, GTPBP1, ZNF274, STEAP1, GOLIM4,
PCGF2, KIF1B, HIRA, UBE2M, ARHGAP33, RNF40, CIZ1, ALDH3A2, CPA3, VARS1, CBX5, TMPRSS2, SUN2, IGHMBP2, CXCL13, CXCL5, RPA1, CD8A, MICALL2, BCLAF1, CAMP, MRPS2, RBM10, RHOB, SAFB2,
CYP4F3, EIF3B, ADGRA3, SMARCD2, GGA1, PDZD8, KBTBD11, CEBPA, SEMA4C, CXCL3, SORBS2, PGGHG, EIF2AK2, PITPNC1, CERS6, CRYM, SNCA, DHX30, PATZ1, SLC19A1, QPCT, PIP5K1C, CLCN3, GANAB, IGFBP2,
MEPCE, FAM53B, IPO9, NSMF, CHST2, GARS1, ITPK1, AZU1, GLUL, POLR2A, SKIC2, DGKD, CTBP2, ACSL1, H1-0, S100A12, HNRNPA3, COL9A2, SCD, DCLK1, PAX5, RSAD1, MAGED1, AKAP8

Decreased expression (250):
IFI27, PEG3, AMIGO2, ISG15, DKK1, KRT23, IFIT1, PTGIS, THBS2, IFI44L, THBS1, ATF3, MX1, GSTM3, IFI6, DHRS2, LCP1, SCGB2A1, SERPINA5, DCN, ACTA2, RBMS1, IFI44, DEFB1, ASS1,
EGR2, CADM1, MIR22HG, TFRC, ENPP1, MCL1, CLEC2B, RSAD2, FABP4, SCGB1D2, CLIC5, S100A10, TRIM22, MFAP5, GATM, IL1R1, LAMP5, TPBG, ALB, ARID4A, COL15A1, RHOBTB3, LEPROT, ANXA1, ERGIC2,
SMAD3, RECK, OXTR, CXCL12, HOPX, ADH1B, LSM5, IFIT3, DLK1, GCH1, ABCA8, FILIP1L, GABRP, EEF1A2, GATA6, APOB, BST2, KRT19, SNAI2, HNMT, MYBPC1, PUDP, SST, LY6E, DUSP11,
F2RL1, SCGB2A2, ADAMTS5, CD36, RRAS2, PSMA5, TNNC1, ANXA4, RAB9A, IER5, AK4, RGS4, CCNG1, DOK5, CNIH1, RASSF2, AREG, OLFML3, TIMM22, HTR2B, RABGGTB, NEK7, SGCE, ZMAT3, HSPB8,
SP100, MX2, COL14A1, POLR2D, COLEC11, HIGD1A, RAB1A, MOB4, HOMER1, TMED5, OAS2, SPINK1, ADM, SLC35G2, TGFBR3, CD55, SP110, MRPL19, MXRA5, GOLT1B, IL17RB, ACTR10, FBN1, CGRRF1, AOX1,
EVI2A, SP140L, ZFPM2, BTG3, DMD, MUC16, ADGRG2, HSD17B2, LY96, SRPX, ANK2, GTF2B, LRRN3, PDGFRA, MATN2, PEX2, SLC38A1, PDZD2, GPR137B, ETFA, RTP4, RPS27L, LGALS3BP, LAMA2, RAB29,
MEIS1, DSP, GLT8D2, VPS35, ARMCX3, CMAHP, OGN, LMCD1, RTN2, C3, EGR3, SFRP4, TFPI, RIGI, ANXA5, DUSP5, VTCN1, FZD6, DMAC2L, TCF21, FGF1, TRAM1, CFI, C7, MAP1LC3B,
OAS1, EFHD1, LXN, ABLIM1, SERPINB2, ISG20, KLF6, STK10, CDKN1A, H2AC6, POSTN, SLC2A10, TFAP2C, SSPN, SRPX2, COL10A1, SAMD9, CFH, LAPTM4B, ASPN, ZNF277, GRAMD2B, PLLP, LRRC17, CLDND1,
PSMA7, LMO2, IRF7, ADGRL2, RGCC, RAB11FIP1, CTSC, KRT7, BCAT1, FHL2, GAS1, DNAJA3, ATP6V1C1, F3, DCPH1, RIPK2, CRABP1, PIGP, ELOC, TMEM45A, TXN, IFI16, GREB1, CD69, PPA1,
OSR2, UBE2B, OAT, GUCY2C, GPC3, PCSK6, RAP1B, CYP17A1, ITM2A, SLC30A1, CRYAB, DR1, LAMTOR5, HAL, PKIA, CRIP1, ORM1, TAC1, ANXA2P2, PFDN4, BAG2, FAM13B, CA2, ITIH5, CSGALNACT2
